Gene list: BRD-A94420133
Species: Homo sapiens
Database: Harmonizome dataset LINCS L1000 CMAP Chemical Perturbation Consensus Signatures
Set type: small molecule perturbation
Association: gene-small molecule associations by differential expression of gene following small molecule perturbation
Measurement: gene expression by L1000 assay

Increased expression (249):
PANK2, TNN, ARHGEF5, CD63, CFH, ABCA12, PRDM13, ADAMTS9, DNAJB12, OGN, CPQ, GPR137B, TCHH, ACVR1, CHAD, SLC38A7, TNFRSF10B, SP2, LANCL2, RELB, CYP1B1, TIMP1, ADGRG2, ZNF3, RAMP3,
YIPF3, THBS3, TXNRD3, IL1R1, PER2, SLC24A1, WIF1, SUSD5, OBP2A, EEF1A1, GUSB, IFI35, MEOX1, COL2A1, LRP4, HAL, PIGB, IGF1, INTS14, ROR2, GSTT1, TRIM38, PDGFRL, MARCHF6, MAD2L1BP,
PDE1A, MDK, XPNPEP1, LACTB2, ANKLE2, ZHX2, TFPI, GPRC5B, SGPL1, CPS1, DCP1A, KLHL22, AGA, ABCC2, SOHLH2, CDK17, SLC15A1, BTBD18, TBC1D30, COL9A3, BAG1, TMUB2, CIDEA, LPGAT1, DPP8,
CHRNA9, KERA, PPCS, SLC12A7, DSC1, WDR45, IL5RA, DHX8, PIGT, SFRP1, FZD10, RAMP2, TMEM62, GSS, SPON2, IL37, RNF24, PIK3C2B, EGFR, WWP1, FBXO22, AMPH, CHMP6, LCN1, IFT54,
ABL2, KLHDC4, COL9A1, LORICRIN, ANXA13, AKT1, PTHLH, CITED1, ABCA5, ZNF268, LY6G6C, RIPK1, TFAP2C, PRKAG1, ACSM1, ISLR, HFE, GATAD1, TM4SF1, CLOCK, KDM4D, CXCL14, CD36, SFT2D2, COL14A1,
GAREM1, MAP3K3, DNASE1L1, FGF3, MIA, BCAP31, ZNF510, GAS7, NDE1, HNRNPD, H4C7, DHX58, EFNB3, ROBO1, GUCY1B2, STAG1, STK25, TJAP1, DERL2, PTPN18, HTR3A, MLANA, EPS8, DNMBP, CTC1,
PPIEL, PLA2G7, BRD9, RXRB, CORIN, TOMM34, KBTBD2, LIF, NPPC, PIEZO2, NFIB, SCCPDH, TMEM185B, INSL4, SNHG32, TMEM208, LGSN, SHTN1, LCE2B, AIPL1, RABEP2, ANXA9, STRA6, TPBG, KYNU,
S1PR5, EIF4A1, SNX29, HNRNPA1, IRX4, ATP6V0B, CST6, GLB1L, ZBTB20, RTN1, ARHGEF40, ZNF785, GTPBP2, EVA1B, SLC39A1, COQ7, NPAT, DKK1, TGFBR3, LIMS3, OSR2, FMO1, BTD, CREB5, CDSN,
PPEF2, DNAJC17, TREX2, BIN3, ZNF586, BMERB1, SMAD2, POU2F1, GOLM1, KIR3DL1, GAGE1, C1QL1, ANPEP, ERVMER34-1, VPS41, PMCH, REPS2, SLC5A4, NECTIN2, CUX1, NECAB3, CAMK1, GPR171, ARFGAP2, GJC1,
NAP1L1, DCLRE1A, KPLCE, ACKR1, BAZ2B, TRAF1, DKK2, SLC35H1, PDZK1, HHAT, TEX264, TEX28, KAZALD1, NFYC, EXO5, KRT2, AZGP1, MAGED2, KRTAP2-4, TPPP3, PLA2G4A, SELE, TRIM8, EGR2

Decreased expression (193):
CFL1, ANGPT1, TPM4, KDM5B, KIAA0586, ADA, BCL11A, KCNQ1, STMN2, WASF1, ADAMTS7, DPF3, RPL7A, TARDBP, MIR600HG, CAPN1, SLC15A2, KRT24, SYN3, DOK4, APBB1IP, HSD17B6, SLC1A1, CEACAM21, OXSR1,
RASGRP2, CDR2L, DLGAP5, EDEM3, PLS1, MPP1, LCP2, MAP7D3, SEM1, MYL9, FBXO34, LLGL2, ZNF85, SAMSN1, CYB5A, LEFTY1, TSPOAP1, PITPNM1, LRRC59, NEUROD6, PHACTR1, TLN2, JCAD, CD300A, LY6D,
PIBF1, HAND1, GCDH, ARMCX4, CSDC2, GNG7, BAHCC1, KCNA3, SNPH, SRRM1, PCBP3, CCND2, LILRA4, RPL27A, SMG1, S100A14, MACIR, ANKRD46, CITED2, NSD3, INA, ALOX5AP, RGN, ANXA6, DEPTOR,
PRAMEF10, PKD1, PTBP3, TBC1D4, TLR7, NPY, KIDINS220, SPIN1, DPY19L2P2, PCF11, INPP5A, OSM, BORCS8, ARHGEF18, FAM193B, AKR1A1, HTR1E, CD82, RHOH, C2CD2L, CEACAM6, KCNMB1, PPP4R3A, MRPL4, PLAAT2,
EXD2, RRP1B, NXPE4, DHFR, BIN2, HSP90AA1, INTS3, FAM163A, SSBP3, NINJ2, PADI4, CEP104, LAIR1, MYLK, IFI30, AICDA, KCNJ14, TLR5, NFASC, DGKI, TNRC6B, TMCC2, USP32P2, TMOD1, TYW2,
ARID3A, SLC7A5, EIF3M, SNX24, FABP2, AIF1, APLP1, EYA3, SPEG, MEIS1, MZB1, TPM2, MORF4L2, POLR2F, ANKRD13C-DT, PODXL, GLS, FBXW11, CAMK2G, IGLL1, GIPC1, CD99, EPB41L4B, USP24, HIGD2A,
ATP8B2, PSMG1, MTUS2, RRAGA, MNDA, LMNB1, PPP6R3, ACYP1, PLCL1, TAGLN, PCSK2, AGTPBP1, GPSM3, BSPRY, ST3GAL6, NDST3, KCNH2, DIRAS3, LNPEP, IAPP, CA2, ERBB4, HIPK1, ARMC6, GPBP1L1,
DHPS, CRCP, GAP43, CEP43, CDKL3, B3GNT2, CCRL2, BCL11B, KCNK3, LSM14B, GFPT1, H2AZ2, GPD1L, TREM1, IL4R, BAALC, AQP4, TNS1
